# Thiazolidinecarboxylic-Acid

Organism: Homo sapiens
Source: Enrichr library LINCS L1000 Chem Pert Consensus Sigs
Set type: genes differentially expressed after treatment with a drug or compound
Resource: https://maayanlab.cloud/sigcom-lincs/#/Download

Up-regulated or higher (249):
SIX1, SPINK5, LRP4, RHOB, TSPAN12, GNAS, RGS4, MSMO1, STUB1, A2M, NREP, HCLS1, CDO1, NEFM, PTPN7, S100A11, RIMS3, SLC15A2, PBX3, ATAT1, TEX10, SCD, CAPZB, TLE1, SASH3,
ITGAM, TMPRSS11D, PFKFB3, LSS, FRZB, EZR, SCG5, QPRT, LRRC17, SQLE, HSPA5, CALML3, AZU1, PLAAT1, ARHGEF3, FPGS, MCL1, KHDRBS3, SF1, IL13RA2, CHGB, ATP5ME, OLFM1, KIF14, C1QA,
MAGEA3, ACTC1, DACH1, PTPRZ1, CDV3, ADGRL3, HNRNPK, ITPKB, AMPH, RRP12, GPI, PKIA, MAGEA12, POU2AF1, HMG20B, CTBP1, KCNK12, CRABP2, NR2F6, CX3CR1, EDNRB, TOMM20, LAMP5, C1QB, UBE3B,
MID1IP1, INSM1, ACKR3, NRCAM, RHOBTB3, NES, MOXD1, MARCKS, BMP7, PGBD5, FAM120A, NFATC3, ZNF423, ANXA6, RND3, SUCLG2, TUBB2B, KCNN2, PFAS, LRIG1, PAX5, MMP10, MAGEA6, ZNF589, CST1,
TGFB1, HNRNPH3, SAMSN1, DNAAF1, COG2, SORL1, FABP7, LYZ, CD14, CMTM6, HNRNPA0, AUTS2, CARM1, DNMT3B, ASXL2, MATR3, PCSK1, FABP4, CPE, MACF1, PATZ1, HSPE1, KPNB1, BASP1, SET,
PAX6, PTCH1, PLP1, SPON1, TMEM176B, BEX1, SOBP, CSRP2, ETS1, RASL11B, VSNL1, CHRM3, CES1, SELENOP, CACNA2D2, ADD2, ALOX5AP, SERPINB4, MFSD12, NEBL, NR2F1, SUPV3L1, RAB5C, S100A12, MAFB,
HK3, UBQLN2, LPL, S100A9, CAMP, POLR2I, ANOS1, LPIN1, BZW1, ATP2A3, TUBB4B, PELI1, CAST, ALDH3B2, CP, SLPI, PEBP1, ST6GAL1, GPM6B, G3BP1, HSPA8, RAD23B, RGCC, PRKAR2B, DLD,
FGG, SPRR3, ADGRA3, XPO7, STX1A, NCAM1, FOXG1, WLS, S100A8, BPI, SPRR2B, PODXL, CD200, TMPRSS11E, YME1L1, EIF5, HNRNPH1, TUBB3, PLTP, ZFAND5, HEY1, GSTA4, NUAK1, SLC2A5, EFNB3,
UCP2, LARP1, CIT, ANK2, SIRT3, AGT, HMGN3, MKNK2, SFPQ, GAP43, IFRD2, AQP3, SCG3, CRK, SCGB1A1, PCP4, ETNPPL, TGFB3, MRPS2, VAT1, TPBG, SMC6, FZD10, DPYSL3, PRDX2,
RBP1, G0S2, BCAT1, PUF60, ROBO1, CAP1, IDI1, ESR1, GATAD2A, ELANE, SPRR1B, SCAND1, MFNG, TACSTD2, CHD7, CYP4B1, ECPAS, SPRR1A, IRAK1, PRTN3, PTPRN2, CORO1A, SYT1, LCN2

Down-regulated or lower (246):
ABCC3, ABCC4, ACKR4, ACTN1, ADAM9, ADAMDEC1, ADAMTS1, ADAMTS5, ADIRF, AGTR1, AHR, AKR1C3, ALDH1A1, AMDHD2, AMIGO2, ANKMY2, ANKRA2, ANKRD10, ANPEP, ANXA10, AP1G2, APLP2, APOBEC3B, APOBEC3G, AREG,
ARFGAP3, ARMCX6, ASPN, ATF3, ATP10A, ATP6V1D, ATP6V1E1, AZGP1, BIK, BIRC3, CALD1, CALML4, CANT1, CAV1, CAV2, CCL20, CCL8, CCNB1, CD58, CDH17, CDKN1A, CHN2, CKS1B, CKS2, CLEC10A,
CLEC3B, CLN5, CNIH1, COL11A1, COL6A3, COLEC12, COMP, COX7A1, COXFA4L2, CPPED1, CRIP1, CRYBG1, CST3, CST6, CXCL10, CXCL5, CYCS, CYP26B1, DAPK1, DEPP1, DES, DNAJA3, DSE, DTX4, DUSP14,
EAPP, EEF1A2, EFNB2, ENPP1, EOGT, EPS8, EREG, FAM111A, FBLN2, FXYD3, GAS1, GAS6, GATA6, GCNT3, GDF15, GLA, GLRX, GPX2, GSTO1, GTF2B, HOXA10, HOXC10, HOXC6, HSD17B2, IFI27,
IFI35, IFI6, IFIT2, IFIT3, IFNGR1, IGFBP5, IGFBP6, IL11RA, IL18, IL6R, IPO13, IRS2, ISG15, ITM2A, JAG1, KCNE4, KCNJ2, KDELR3, KDM6A, KLHL21, KRT17, KRT20, KRT23, KRT8, LACTB2,
LCMT1, LGALS2, LGALS3, LGALS4, LITAF, LPAR1, LTBP3, MAD2L1, MAFF, MANSC1, MAP3K8, MFAP5, MICA, MICALL2, MMP9, MPHOSPH8, MRPL48, MT1E, MT1M, MTCL1, MTFR1, MUC13, MX1, MX2, MXRA7,
MXRA8, NAT1, NID2, NIPSNAP2, NNMT, NPIPB3, NQO1, NRBF2, NSFL1C, NT5E, NUPR1, OAS3, OASL, OPN3, P2RY14, PACSIN2, PAPSS1, PCK1, PCLAF, PCNA, PCSK5, PDLIM1, PHF11, PLA1A, PLA2G2A,
PLA2G7, PLAAT4, PLS3, POSTN, PSMB8, PSMB9, PTPRM, PYCARD, RAB40B, RAMP1, RARRES1, RCAN1, REG1A, RNF128, RWDD1, SAR1B, SCGB1D2, SDC4, SECTM1, SELENOF, SIDT2, SLC27A2, SLC30A5, SLC31A2, SLC39A14,
SLC44A4, SLC4A4, SLCO3A1, SNAI2, SNRPB, SOX9, SPINK1, SPINK2, SPRED2, STEAP1, STK17A, STK26, STXBP3, SULF1, TAGLN, TAP1, TAX1BP1, TBX3, TCEAL9, THBS1, TIPARP, TM4SF20, TM4SF4, TMC5, TMEM126B,
TMPRSS2, TMPRSS3, TNFAIP6, TNFAIP8, TNFRSF12A, TNNI2, TPM2, TRAPPC3, TRIM16, TRIM38, TSPAN4, TSPAN7, TSPAN8, TST, UBL3, UBR7, VAMP7, VNN1, ZBTB16, ZNF410, ZNF91
